# haloperidol-1144

Organism: Homo sapiens
Source: Harmonizome dataset CMAP Signatures of Differentially Expressed Genes for Small Molecules
Set type: small molecule perturbation
Association: gene-small molecule associations by differential expression of gene following small molecule perturbation
Measurement: gene expression by microarray

Increased expression (99):
- KCTD20 (potassium channel tetramerization domain containing 20)
- POLD4 (DNA polymerase delta 4, accessory subunit)
- MOCS3 (molybdenum cofactor synthesis 3)
- NAB1 (NGFI-A binding protein 1)
- FHL3 (four and a half LIM domains 3)
- APLP2 (amyloid beta precursor like protein 2)
- RDH11 (retinol dehydrogenase 11)
- MAP2K6 (mitogen-activated protein kinase kinase 6)
- ZBTB25 (zinc finger and BTB domain containing 25)
- H3C8 (H3 clustered histone 8)
- RUNX1 (RUNX family transcription factor 1)
- ELSPBP1 (epididymal sperm binding protein 1)
- NRP1 (neuropilin 1)
- SPHK2 (sphingosine kinase 2)
- IFIT2 (interferon induced protein with tetratricopeptide repeats 2)
- PBXIP1 (PBX homeobox interacting protein 1)
- ASPSCR1 (ASPSCR1 tether for SLC2A4, UBX domain containing)
- PLK3 (polo like kinase 3)
- WBP4 (WW domain binding protein 4)
- PECR (peroxisomal trans-2-enoyl-CoA reductase)
- ENTPD1 (ectonucleoside triphosphate diphosphohydrolase 1)
- EML2 (EMAP like 2)
- LTC4S (leukotriene C4 synthase)
- SNX19 (sorting nexin 19)
- MTRF1L (mitochondrial translation release factor 1 like)
- ZNF219 (zinc finger protein 219)
- LARP4B (La ribonucleoprotein 4B)
- RGS10 (regulator of G protein signaling 10)
- FOXN3 (forkhead box N3)
- RAB6A (RAB6A, member RAS oncogene family)
- BTG2 (BTG anti-proliferation factor 2)
- SH2D4A (SH2 domain containing 4A)
- TOP3B (DNA topoisomerase III beta)
- RALGAPB (Ral GTPase activating protein non-catalytic subunit beta)
- PYCR3 (pyrroline-5-carboxylate reductase 3)
- OR7E47P (olfactory receptor family 7 subfamily E member 47 pseudogene)
- DNAJA4 (DnaJ heat shock protein family (Hsp40) member A4)
- SENP5 (SUMO specific peptidase 5)
- ERCC6 (ERCC excision repair 6, chromatin remodeling factor)
- CMAHP (cytidine monophospho-N-acetylneuraminic acid hydroxylase, pseudogene)
- TMPRSS15 (transmembrane serine protease 15)
- SLC7A8 (solute carrier family 7 member 8)
- STS (steroid sulfatase)
- NAB2 (NGFI-A binding protein 2)
- NDUFA2 (NADH:ubiquinone oxidoreductase subunit A2)
- DAB2 (DAB adaptor protein 2)
- ZSCAN12 (zinc finger and SCAN domain containing 12)
- ADAM15 (ADAM metallopeptidase domain 15)
- C1orf105 (chromosome 1 open reading frame 105)
- PWAR5 (Prader Willi/Angelman region RNA 5)
- NPDC1 (neural proliferation, differentiation and control 1)
- DDX11 (DEAD/H-box helicase 11)
- PTGER4 (prostaglandin E receptor 4)
- PDE4DIP (phosphodiesterase 4D interacting protein)
- TUBB2A (tubulin beta 2A class IIa)
- RARA (retinoic acid receptor alpha)
- MX1 (MX dynamin like GTPase 1)
- TECPR2 (tectonin beta-propeller repeat containing 2)
- TPMT (thiopurine S-methyltransferase)
- LRRK1 (leucine rich repeat kinase 1)
- CAMK2B (calcium/calmodulin dependent protein kinase II beta)
- MIR9-1HG (MIR9-1 host gene)
- CYP1A2 (cytochrome P450 family 1 subfamily A member 2)
- PARD3 (par-3 family cell polarity regulator)
- IDS (iduronate 2-sulfatase)
- KAT2A (lysine acetyltransferase 2A)
- VEGFA (vascular endothelial growth factor A)
- DNAJC1 (DnaJ heat shock protein family (Hsp40) member C1)
- PDLIM5 (PDZ and LIM domain 5)
- KATNB1 (katanin regulatory subunit B1)
- NEK1 (NIMA related kinase 1)
- GLIPR1 (GLI pathogenesis related 1)
- CYP17A1 (cytochrome P450 family 17 subfamily A member 1)
- PLCD1 (phospholipase C delta 1)
- PDE6C (phosphodiesterase 6C)
- ITGB5 (integrin subunit beta 5)
- APBB2 (amyloid beta precursor protein binding family B member 2)
- CD300C (CD300c molecule)
- NCOA2 (nuclear receptor coactivator 2)
- ARK2N (arkadia (RNF111) N-terminal like PKA signaling regulator 2N)
- ATP2A3 (ATPase sarcoplasmic/endoplasmic reticulum Ca2+ transporting 3)
- LILRB3 (leukocyte immunoglobulin like receptor B3)
- SOAT1 (sterol O-acyltransferase 1)
- ARHGDIA (Rho GDP dissociation inhibitor alpha)
- CIZ1 (CDKN1A interacting zinc finger protein 1)
- CREM (cAMP responsive element modulator)
- CLCN4 (Cl-/H+ antiporter 4)
- PHACTR2 (phosphatase and actin regulator 2)
- LAIR2 (leukocyte associated immunoglobulin like receptor 2)
- SELPLG (selectin P ligand)
- SYDE1 (synapse defective Rho GTPase activating protein 1)
- SULT1A2 (sulfotransferase family 1A member 2)
- FLNB (filamin B)
- SPTBN1 (spectrin beta, non-erythrocytic 1)
- TUBA4B (tubulin alpha 4b)
- TEX261 (testis expressed 261)
- AQP1 (aquaporin 1 (Colton blood group))
- MYH14 (myosin heavy chain 14)
- B4GALT1 (beta-1,4-galactosyltransferase 1)

Decreased expression (97):
- NOL6 (nucleolar protein 6)
- DNAJC17 (DnaJ heat shock protein family (Hsp40) member C17)
- SCAP (SREBF chaperone)
- PDGFD (platelet derived growth factor D)
- C1orf35 (chromosome 1 open reading frame 35)
- JMJD4 (jumonji domain containing 4)
- TPCN1 (two pore segment channel 1)
- ZNF536 (zinc finger protein 536)
- ACAD10 (acyl-CoA dehydrogenase family member 10)
- NEAT1 (nuclear paraspeckle assembly transcript 1)
- SMAD5 (SMAD family member 5)
- MTHFD2L (methylenetetrahydrofolate dehydrogenase (NADP+ dependent) 2 like)
- GNL1 (G protein nucleolar 1)
- STIM1 (stromal interaction molecule 1)
- ELP6 (elongator acetyltransferase complex subunit 6)
- RAD54L (RAD54 like)
- GATAD2A (GATA zinc finger domain containing 2A)
- KLHL21 (kelch like family member 21)
- ERCC2 (ERCC excision repair 2, TFIIH core complex helicase subunit)
- ZHX2 (zinc fingers and homeoboxes 2)
- S100A12 (S100 calcium binding protein A12)
- TNRC6B (trinucleotide repeat containing adaptor 6B)
- RNF121 (ring finger protein 121)
- BICRA (BRD4 interacting chromatin remodeling complex associated protein)
- GTF3C5 (general transcription factor IIIC subunit 5)
- RPL13P5 (ribosomal protein L13 pseudogene 5)
- UPF1 (UPF1 RNA helicase and ATPase)
- TRAPPC2 (trafficking protein particle complex subunit 2)
- PIEZO1 (piezo type mechanosensitive ion channel component 1 (Er blood group))
- GCC1 (GRIP and coiled-coil domain containing 1)
- KCNK5 (potassium two pore domain channel subfamily K member 5)
- BAX (BCL2 associated X, apoptosis regulator)
- SUPT5H (SPT5 homolog, DSIF elongation factor subunit)
- RBM28 (RNA binding motif protein 28)
- MAP3K11 (mitogen-activated protein kinase kinase kinase 11)
- ZDHHC11 (zDHHC palmitoyltransferase 11)
- SNORA21 (small nucleolar RNA, H/ACA box 21)
- FBXL14 (F-box and leucine rich repeat protein 14)
- KCTD15 (potassium channel tetramerization domain containing 15)
- TTC4 (tetratricopeptide repeat domain 4)
- ARID5A (AT-rich interaction domain 5A)
- CHMP7 (charged multivesicular body protein 7)
- BRD9 (bromodomain containing 9)
- MAP7D1 (MAP7 domain containing 1)
- PUS3 (pseudouridine synthase 3)
- ARHGAP4 (Rho GTPase activating protein 4)
- SKIC2 (SKI2 subunit of superkiller complex)
- MREG (melanoregulin)
- BST1 (bone marrow stromal cell antigen 1)
- KMT5A (lysine methyltransferase 5A)
- RAD54L2 (RAD54 like 2)
- TAF15 (TATA-box binding protein associated factor 15)
- JADE3 (jade family PHD finger 3)
- CXCR2 (C-X-C motif chemokine receptor 2)
- PPDPF (pancreatic progenitor cell differentiation and proliferation factor)
- RAC3 (Rac family small GTPase 3)
- FADS2 (fatty acid desaturase 2)
- DHRS3 (dehydrogenase/reductase 3)
- LAX1 (lymphocyte transmembrane adaptor 1)
- XPC (XPC complex subunit, DNA damage recognition and repair factor)
- VANGL1 (VANGL planar cell polarity protein 1)
- FHOD1 (formin homology 2 domain containing 1)
- WASF3 (WASP family member 3)
- ACO1 (aconitase 1)
- MTERF1 (mitochondrial transcription termination factor 1)
- TIMM22 (translocase of inner mitochondrial membrane 22)
- RNF31 (ring finger protein 31)
- ZNF665 (zinc finger protein 665)
- SLC9A1 (solute carrier family 9 member A1)
- P2RY6 (pyrimidinergic receptor P2Y6)
- THOP1 (thimet oligopeptidase 1)
- MAPKBP1 (mitogen-activated protein kinase binding protein 1)
- TMEM177 (transmembrane protein 177)
- SLC25A22 (solute carrier family 25 member 22)
- CLSPN (claspin)
- MACF1 (microtubule actin crosslinking factor 1)
- MRM1 (mitochondrial rRNA methyltransferase 1)
- TPRA1 (transmembrane protein adipocyte associated 1)
- HRAS (HRas proto-oncogene, GTPase)
- FYCO1 (FYVE and coiled-coil domain autophagy adaptor 1)
- NABP2 (nucleic acid binding protein 2)
- PNMA1 (PNMA family member 1)
- FOXO3 (forkhead box O3)
- MFHAS1 (multifunctional ROCO family signaling regulator 1)
- CORO7 (coronin 7)
- ZCCHC2 (zinc finger CCHC-type containing 2)
- CTDP1 (CTD phosphatase 1)
- MMP2 (matrix metallopeptidase 2)
- ARRB1 (arrestin beta 1)
- SETD6 (SET domain containing 6, protein lysine methyltransferase)
- SPATS2 (spermatogenesis associated serine rich 2)
- NOTCH1 (notch receptor 1)
- HIRA (histone cell cycle regulator)
- TNFSF13 (TNF superfamily member 13)
- ZNF408 (zinc finger protein 408)
- SLCO4A1 (solute carrier organic anion transporter family member 4A1)
- ITPKB (inositol-trisphosphate 3-kinase B)
